Organism: Homo sapiens
Source: Harmonizome dataset LINCS L1000 CMAP CRISPR Knockout Consensus Signatures
Set type: gene perturbation
Association: gene-gene associations by differential expression of gene A following perturbation of gene B
Measurement: gene expression by L1000 assay

Increased expression (250):
LSM5 MT1E ALCAM MT1X MT1H MT1F CRABP1 MT1HL1 MT1G XIC ADO IFI27 MGP HOXC6 NFATC3 CXCL12 KCNJ16 MT2A AQP1 EGR2 CXCL14 SPINK1 TESC SERPINA1 CCN2
CYP4B1 GREB1 XPO7 NFIB C4BPA LYN CYP1B1 GOLGA8H HNMT LAMP5 PEG3 RASSF2 MKNK2 DKK1 SOBP APOD TSPYL5 ISG15 CEP15 FGF13 RRAS2 DPYSL3 CHRDL1 CD93 SELL
COL14A1 LY75 MX1 ZBTB20 TRIM8 HOMER1 TRIM22 SP110 VEGFD SMURF2 AKAP12 A2M RGS4 GOLM1 NTRK2 C1orf54 PLIN2 ZBTB18 NKX2-1 OGN CCL21 PCSK1N CCNA2 INSR CPQ
RASA4 SRPX KCTD12 IFI6 PPIF ADIRF BPIFA1 GOLGA8A SLC6A14 EIF2S3 SPOCK1 FABP4 CRK LDLRAD4 RFTN1 FGF1 CAPN6 SFRP1 ANXA5 LPP GABRP IGF1 RUFY3 SLC15A2 MAOB
VCAN FGB JPT1 CADPS2 THBS2 NFKBIE IGFBP5 NAP1L1 FBXW7 PCDH9 PTGIS DMBT1 SFTPA2 TTC39A SPIB RELN TAOK1 IL17RB PLN PBX3 ZNF721 OAT CHFR MFAP5 SLC5A6
AK4 HSPA1A PPP1R16B ALB FGFR1 CTSH VAMP1 IFIT3 C1orf115 PRPS2 PROM1 ZMAT3 CPE MMP7 GSPT2 NR2F2 SFTPC LAT2 CLEC11A MYBPC1 DIO1 TUBB2A ZNF652 TMT1A RPS27L
TACSTD2 NUP58 ELAPOR1 SLC30A1 LPGAT1 MX2 RPS17 PCSK5 FMO1 MME CHSY1 ACTA2 CTSE NOTCH2NLA TFPI APLP2 ASRGL1 GPR137B SFRP4 SEC61G MICAL2 LY86 SPARC DIO2 PHLDA1
CYRIA RAB29 ASCL1 SLC25A37 MAF ARHGAP29 CDH2 ACAA1 SYT1 ARHGEF40 LAMA2 MTUS1 FGL1 HOPX CLDN10 CD1C IMPDH2 ATP5F1E NIBAN1 MAFB NPHS2 ADAMTS5 AHCY FAM222B TCF7
GALNT6 ATG3 ELF5 TFF3 NFAT5 RAMP1 CLDN8 IGF2BP2 SNAP25 PDLIM2 RUBCNL JMJD1C HS3ST2 RECK LMO2 RAB21 CRYBG1 LMCD1 ALDH1A2 NUDT4 MAGT1 ZNF160 BTG2 SLC25A5 LY96
CCL19 RRAGD PSMB8 CH25H SWAP70 NPIPB3 NT5E PARM1 HSPD1 TRAPPC2 TNFRSF10B NRBF2 ZBTB16 ATP8A1 HSPA8 IRF7 PDCD4 EEF1D ACAT1 UQCRH TAF1D PLCL1 LRRFIP1 SGK1 PCP4

Decreased expression (249):
S100A8, S100A9, RPS4Y1, MAP7, CHAC1, S100A4, CD9, CNPY3, SLC14A1, HSPB1, PERP, LCN2, RHOBTB3, NVL, MMP10, TPSAB1, CD34, FLOT1, S100P, SCD, AUTS2, TGFB1, EREG, SLPI, AK1,
CD14, NELL2, DSP, TIMP3, TSPAN12, AGAP1, ST6GALNAC2, FBN2, TMEM14A, P3H2, PRAME, CXCL11, GATA2, GPR88, SERPINB2, CLC, CXCL10, CXCL9, COMMD3, MEIS2, CST7, VSIG4, KLF5, FOXF2, RXRA,
NXN, ARHGEF12, S100A2, PGGHG, CBS, ADI1, GBP1, SKIC2, S100A7, PAX6, CD74, CEACAM8, CREB1, UGT2B17, CEACAM6, IGFBP1, CLCA2, DUSP2, PKM, KLHDC3, PCK1, CYP4F11, WASF1, CD69, TULP4,
TPM4, CDC42BPB, PFKM, KRT13, C1QB, GTF2IRD1, BLVRB, CAV2, REEP1, ALDH3A1, PSRC1, UAP1, LGR5, YME1L1, CLGN, KRT6A, JUP, AKAP9, PI3, TDO2, SEPTIN10, STAP2, SLC38A2, ACOT13, KRT16,
GCLC, BTN3A1, MARS1, ASNS, PIEZO1, TSPAN7, GZMA, EHBP1, LRRC1, AURKB, CD99, UBL3, KIFAP3, ID1, IFITM3, LSS, ATXN10, BTN3A3, MEA1, PIR, CALML5, TLN1, ABCC3, IVNS1ABP, MECOM,
CAV1, EMP1, ERBB3, GLO1, KIF1B, ELANE, DLX2, NAMPT, SOD2, HNRNPH3, LYPD3, CPB1, NR4A2, GPX3, AMH, S100A3, FCER1A, TRIM16, TTC3, MET, ST18, TLE2, HBD, VCAM1, HLA-DPA1,
LTBP1, SNRPB, CUL7, L1CAM, CA3, TFAP2A, ITPRID2, SUN1, GRIA2, PITX1, MEST, VEGFA, NDFIP1, TNNT1, BCL11B, ITGA6, ACACA, ALDH3A2, GSTA4, VLDLR, GJA1, ME1, WNT5A, DCHS1, TSPO,
SORT1, NR0B1, FBXO11, RCAN2, JUNB, BUB1B, SRC, G6PD, MUC16, EMP3, TDP2, TSKU, CITED2, ELN, HLTF, ADAMDEC1, MARCHF6, SAMSN1, PLD3, FOXF1, SLC7A11, ACADVL, AQP3, AKR1C3, C1QA,
LRRC15, ARPP19, SERPING1, SNAI2, DXO, RBFOX2, TBC1D31, FTH1, STAM, AKR1B10, PRKAR2B, DNM2, MGAT4B, PGD, CYP3A5, APMAP, ASAP2, GNA15, MBOAT7, CHKB, HTRA1, BPGM, VPS37B, LRBA, SEPTIN11,
SERPINB8, EGFL7, PRPF8, BMPR1B, SREBF2, HAS2, PRG2, KDELR3, SPRR1B, CLEC5A, ACKR3, HDGFL3, HSPG2, EHD2, RGS20, SLC26A2, TSPAN13, SYNE3, SRD5A1, SPAG1, SST, VRK2, PYCARD, FST

Gene list: AIF1
allograft inflammatory factor 1. This gene is induced by cytokines and interferon. Its protein product is thought to be involved in negative regulation of growth of vascular smooth muscle cells, which contributes to the anti-inflammatory response to vessel wall trauma. Three transcript variants encoding different isoforms have been found for this gene. [provided by RefSeq, Sep 2008] (NCBI Entrez Gene Database, 199)
Link: https://ncbi.nlm.nih.gov/gene/199
